Set: Ve-Cadherin-Mediated Epigenetic Regulation Endothelial GSE139092 1
Species: Mus musculus
Database: Enrichr library RNAseq Automatic GEO Signatures Mouse
Study: GSE139092
Set type: genes differentially expressed between conditions of a GEO RNA-seq study

Up-regulated or higher (250):
2510009E07Rik 6430548M08Rik Acap2 Acer3 Ackr3 Actn4 Acvrl1 Adamts17 Adamts1 Adarb1 Add3 Adgre5 Aebp1 Afap1l2 Ahr Ankrd33b Ano3 Apbb1ip App Aqp1 Arf2 Por Arhgap31 Arhgef10l Arhgef3
Arrb1 Asap1 AU021092 Azin1 Bace2 Bgn Bst1 C1qtnf6 Calcrl Calml4 Casp1 Cav1 Ccdc80 Ccdc91 Ccnd1 Ccnd2 Cd81 Cd9 Cd93 Cdc14a Cdc42ep3 Chn2 Chst15 Chst2 Ckb
Cldn5 Clic5 Col13a1 Col23a1 Col3a1 Col5a2 Col6a1 Col6a2 Col6a3 Cp Crebrf Crim1 Cryab Csf2rb Ctnnal1 Ahrr Cyth3 Cyth4 Cyyr1 Dab2 Dixdc1 Dkk2 Dnm3 Dram1 Dusp3
Eeig1 Ehd1 Elmo1 Emilin1 Emp2 Endod1 Entrep1 Exoc3l2 Fabp4 Fam124a Fam171a1 Fas Fat1 Fcgrt Fchsd2 Fgf1 Fkbp10 Flnc Flrt3 Fxyd5 Gas7 Gatm Gclc Gem Ghr
Gimap4 Glis3 Glul Grin2c Grn Gsn Gucy1b1 Gypc H2-T23 Hecw2 Heg1 Hoxa7 Hr Ifnar2 Igf1 Il13ra2 Il1r1 Il33 Inpp5a Itga8 Itgb4 Itm2b Itprid2 Jag1 Jam3
Kalrn Kcne3 Elk3 Klf4 Klf9 Lats2 Lhx6 Lmo2 Lnx2 Lpar6 Lrch1 Lrrc32 Ltbp1 Fez1 Map1a Mapk8ip1 Marveld1 Mbnl2 Megf11 Megf6 Meis2 Mras Mtss1 Mxd4 Ndrg3
Nectin1 Nedd9 Nefh Neurl3 Nfat5 Nfe2l2 Nherf2 Niban2 Nid2 Nkx2-3 Nptx1 Nr3c1 Nts Nuak1 Numb Ostf1 P2ry2 Pakap Pdgfa Phtf2 Pik3r3 Pitpnm1 Plcb1 Plekhh2 Plpp3
Pltp Ccn3 Podxl Rbp7 Postn Ppm1l Ppp1r2 Ppp1r3c Prnp Prpf39 Ptprb Pttg1ip Ralgapa2 Ramp3 Rapgef2 Rapgef4 Rassf3 Rassf9 Reep3 Rflnb Rgs2 Rnf150 Rnf41 Rp1 S100a4
Samd4 Sav1 Selenop Sema3d Sertad4 Sgms1 Spp1 Sh2d4b She Slc12a7 Slc14a1 Slc29a1 Slc30a1 Slco2a1 Slfn2 Slfn3 Sned1 Snx25 Spns2 Sqle Stat6 Stc1 Stim2 Ston2 Synpo
Tcf7l2 Tctn3 Tgfbr1 Tiam1 Timp2 Timp3 Tinagl1 Tiparp Tll1 Tmem119 Tmie Tns2 Tob1 Ttc9 Tulp4 Ubash3b Ubr5 Vldlr Vwa1 Vwf Wscd1 Wwtr1 Zbtb7c Zc3h3 Zfp608

Down-regulated or lower (250):
Spata13, Smc4, Siae, Bclaf3, Xrcc5, Arhgap28, Entpd1, Bcar3, Top2a, Hmgn5, Sgo1, Pcdhga6, Ednrb, St8sia4, Fbxl7, Tnfrsf19, Nsmf, Fbp1, Tubb6, Sesn3, Kit, Dapk1, Pals2, Akap12, Igf2,
Naip6, Ldb2, Atp9a, Reps1, Ccdc149, Frrs1, Rev3l, Knstrn, Hddc2, Ptpru, Cep192, Kif14, Septin6, Me2, Parp1, Lratd1, Dll4, Diaph3, Gvin-ps6, Irx3, Ablim1, Hsd17b4, Serinc5, Tubb2b, Depdc1a,
Cep41, Tbc1d22b, Sgo2a, Lmnb1, Rps4l, Tpm4, Agap1, Pola1, Cpne8, Tanc2, Prc1, Lpar4, Sh3tc2, Sytl4, Nos1ap, Mfng, Hmgb3, Sh3pxd2b, Sfxn1, Nup205, Cep55, Xylt1, Frmd4a, Crmp1, Kif4,
Lgals9, Robo1, Palld, Wipf3, Septin10, Cenpa, H2-K1, Aspm, Anln, Atm, Bard1, Gm8113, Knl1, Tspan6, Prdx4, Maged2, Mex3a, Myzap, Chst11, Pmepa1, Gm3558, Ptpn4, Tgm2, Igfbp5, Lamb1,
Flna, Trim59, Ccnb1, Myo1b, Gpsm2, Tmem184c, Piezo2, Cenpf, Lcp1, Sox11, Basp1, Zfp41, Gm3604, Npr3, Col4a5, Kif15, Nuf2, Igf2bp3, Hmcn1, Polq, Enc1, Igfbp3, Syt13, Taf9b, Plekhg3,
Cotl1, Zfp395, Nrarp, Fbxo5, Ccnb2, Syne2, Slc38a1, Ercc6l, Gnai1, Akr1c13, Nln, Osbpl1a, Pak1, Tacc3, Anxa6, Pir, Rnf144a, Zfp532, Mmp2, Rnmt, Pgf, Srebf1, Arhgap26, Maged1, Ap1s2,
Amot, Zfp704, Dlgap5, Sh3gl3, Bub1, Plxnb1, Tnik, Zfp984, Gm3383, Smc2, Mcm6, Nhsl1, Ncoa7, Klhl13, Khdrbs3, Dtl, Cip2a, Ebf1, Gm3194, Tes, Cenpe, Morc4, Stag3, Mis18bp1, Lims1,
Spag5, Pitrm1, Nefl, Ccna2, Loxl2, Itga2, Cmas, Ect2, Hjurp, Il2rg, Ivns1abp, Kctd12, Cstf2, Lrrc40, Kif2c, C330018D20Rik, Naip5, Net1, Maf, Hmmr, Ephb1, Serpinb1a, Ammecr1, Ska1, Prmt2ip,
Sulf2, Rpsa, Mest, Prkcd, Tdrkh, Brca2, Stmn1, Mex3b, Abcc9, Mastl, Bhlhb9, Colec12, Ncapg, Casp8, Ofd1, Bex1, Ppp1r3b, Adora2a, Nup210, Cand2, Myh10, Cpq, Cdh2, Cfap54, Aim2,
Ulbp1, Ddr2, Ptprk, Deptor, Rnase4, Adgrl2, Peg10, Pon3, Thsd7a, Armcx6, Tspan7, Copg2, Cd36, Ctla2b, Nid1, Kif23, Pxdn, Smyd2, Mospd2, Gja1, Efna1, Chd3, Parpbp, Kif20a, Susd1
